GSE115395 2 V 0 ENZALUTAMIDE HUMAN
Homo sapiens, Enrichr library RummaGEO DrugPerturbations 2025

Study: GSE115395
Set type: genes differentially expressed after treatment with a drug or compound
Resource: https://rummageo.com/

Up-regulated or higher (149):
- ARHGEF26 (Rho guanine nucleotide exchange factor 26)
- SSR2 (signal sequence receptor subunit 2)
- MALT1 (MALT1 paracaspase)
- RPL38 (ribosomal protein L38)
- TMEM87A (transmembrane protein 87A)
- ERGIC3 (ERGIC and golgi 3)
- ASAH1 (N-acylsphingosine amidohydrolase 1)
- SCGB1D1 (secretoglobin family 1D member 1)
- NDUFA12 (NADH:ubiquinone oxidoreductase subunit A12)
- GRIN3A (glutamate ionotropic receptor NMDA type subunit 3A)
- LMBR1 (limb development membrane protein 1)
- PMAIP1 (phorbol-12-myristate-13-acetate-induced protein 1)
- LZTS3 (leucine zipper tumor suppressor family member 3)
- COX4I1 (cytochrome c oxidase subunit 4I1)
- GPX8 (glutathione peroxidase 8 (putative))
- TFPI (tissue factor pathway inhibitor)
- RPL35A (ribosomal protein L35a)
- ST6GALNAC1 (ST6 N-acetylgalactosaminide alpha-2,6-sialyltransferase 1)
- SEC11C (SEC11 homolog C, signal peptidase complex subunit)
- FAM219B (family with sequence similarity 219 member B)
- MCTP2 (multiple C2 and transmembrane domain containing 2)
- KLK4 (kallikrein related peptidase 4)
- KLKB1 (kallikrein B1)
- APIP (APAF1 interacting protein)
- POLR3K (RNA polymerase III subunit K)
- NQO2 (N-ribosyldihydronicotinamide:quinone dehydrogenase 2)
- TSKU (tsukushi, small leucine rich proteoglycan)
- SNTB1 (syntrophin beta 1)
- PLPP5 (phospholipid phosphatase 5)
- ATF3 (activating transcription factor 3)
- TMEM33 (transmembrane protein 33)
- BEX2 (brain expressed X-linked 2)
- KLK2 (kallikrein related peptidase 2)
- ADI1 (acireductone dioxygenase 1)
- HOMER2 (homer scaffold protein 2)
- C9orf72 (C9orf72-SMCR8 complex subunit)
- MAP2K6 (mitogen-activated protein kinase kinase 6)
- POTEH (POTE ankyrin domain family member H)
- ST20-MTHFS (ST20-MTHFS readthrough)
- DMAC1 (distal membrane arm assembly component 1)
- ABHD3 (abhydrolase domain containing 3, phospholipase)
- TSC22D1 (TSC22 domain family member 1)
- SNRPF (small nuclear ribonucleoprotein polypeptide F)
- ALG5 (ALG5 dolichyl-phosphate beta-glucosyltransferase)
- SMC1B (structural maintenance of chromosomes 1B)
- ERGIC2 (ERGIC and golgi 2)
- SEC11A (SEC11 homolog A, signal peptidase complex subunit)
- RNF41 (ring finger protein 41)
- EBLN1 (endogenous Bornavirus like nucleoprotein 1)
- RPSA (ribosomal protein SA)
- LNPEP (leucyl and cystinyl aminopeptidase)
- TBCE (tubulin folding cofactor E)
- TMPRSS2 (transmembrane serine protease 2)
- TATDN1 (TatD DNase domain containing 1)
- STK39 (serine/threonine kinase 39)
- CROT (carnitine O-octanoyltransferase)
- TMEM267 (transmembrane protein 267)
- SLC45A3 (solute carrier family 45 member 3)
- ATF4 (activating transcription factor 4)
- IDH1 (isocitrate dehydrogenase (NADP(+)) 1)
- MCCC2 (methylcrotonyl-CoA carboxylase subunit 2)
- SSR3 (signal sequence receptor subunit 3)
- NPRL2 (NPR2 like, GATOR1 complex subunit)
- NKX3-1 (NK3 homeobox 1)
- RPS26 (ribosomal protein S26)
- TBPL1 (TATA-box binding protein like 1)
- ZNF595 (zinc finger protein 595)
- SLC1A4 (solute carrier family 1 member 4)
- SLC43A1 (solute carrier family 43 member 1)
- NME1 (NME/NM23 nucleoside diphosphate kinase 1)
- SIGMAR1 (sigma receptor chaperone 1)
- GPR158 (G protein-coupled receptor 158)
- GALNT15 (polypeptide N-acetylgalactosaminyltransferase 15)
- TRPM8 (transient receptor potential cation channel subfamily M member 8)
- AADAT (aminoadipate aminotransferase)
- HS3ST1 (heparan sulfate-glucosamine 3-sulfotransferase 1)
- CD47 (CD47 molecule)
- PDIA5 (protein disulfide isomerase family A member 5)
- CREB3L1 (cAMP responsive element binding protein 3 like 1)
- NAPB (NSF attachment protein beta)
- TMEM120A (transmembrane protein 120A)
- RFX6 (regulatory factor X6)
- GNPNAT1 (glucosamine-phosphate N-acetyltransferase 1)
- CTSF (cathepsin F)
- MMAB (metabolism of cobalamin associated B)
- RDH11 (retinol dehydrogenase 11)
- COX7C (cytochrome c oxidase subunit 7C)
- SLC7A11 (solute carrier family 7 member 11)
- POLG2 (DNA polymerase gamma 2, accessory subunit)
- STC2 (stanniocalcin 2)
- LPIN1 (lipin 1)
- RPL11 (ribosomal protein L11)
- SORD (sorbitol dehydrogenase)
- CAPN5 (calpain 5)
- SPCS3 (signal peptidase complex subunit 3)
- HERPUD1 (homocysteine inducible ER protein with ubiquitin like domain 1)
- RPL13A (ribosomal protein L13a)
- FAM174B (family with sequence similarity 174 member B)
- BTN3A1 (butyrophilin subfamily 3 member A1)
- OSBPL8 (oxysterol binding protein like 8)
- RSAD1 (radical S-adenosyl methionine domain containing 1)
- MMP1 (matrix metallopeptidase 1)
- HSPA13 (heat shock protein family A (Hsp70) member 13)
- LPAR3 (lysophosphatidic acid receptor 3)
- KCNMA1 (potassium calcium-activated channel subfamily M alpha 1)
- RPL32 (ribosomal protein L32)
- RPS17 (ribosomal protein S17)
- KCNN2 (potassium calcium-activated channel subfamily N member 2)
- ELOVL5 (ELOVL fatty acid elongase 5)
- RAB4A (RAB4A, member RAS oncogene family)
- ELOVL7 (ELOVL fatty acid elongase 7)
- CHRNA2 (cholinergic receptor nicotinic alpha 2 subunit)
- RPLP0 (ribosomal protein lateral stalk subunit P0)
- SFXN4 (sideroflexin 4)
- BCL2L10 (BCL2 like 10)
- EXTL2 (exostosin like glycosyltransferase 2)
- IFNGR1 (interferon gamma receptor 1)
- CNIH1 (cornichon family member 1)
- DDX4 (DEAD-box helicase 4)
- CYP2J2 (cytochrome P450 family 2 subfamily J member 2)
- PLPP1 (phospholipid phosphatase 1)
- PFDN2 (prefoldin subunit 2)
- HADH (hydroxyacyl-CoA dehydrogenase)
- MRPL17 (mitochondrial ribosomal protein L17)
- CCNH (cyclin H)
- GCSH (glycine cleavage system protein H)
- TRIM2 (tripartite motif containing 2)
- MOCOS (molybdenum cofactor sulfurase)
- ADAM11 (ADAM metallopeptidase domain 11)
- SEC14L3 (SEC14 like lipid binding 3)
- ENDOD1 (endonuclease domain containing 1)
- TMEM223 (transmembrane protein 223)
- RETREG1 (reticulophagy regulator 1)
- ARG2 (arginase 2)
- ELMOD2 (ELMO domain containing 2)
- DEGS1 (delta 4-desaturase, sphingolipid 1)
- LTAP1 (lipid transport auxiliary protein 1)
- CENPN (centromere protein N)
- UAP1 (UDP-N-acetylglucosamine pyrophosphorylase 1)
- MBOAT2 (membrane bound glycerophospholipid O-acyltransferase 2)
- GHR (growth hormone receptor)
- HAX1 (HCLS1 associated protein X-1)
- APMAP (adipocyte plasma membrane associated protein)
- DBI (diazepam binding inhibitor, acyl-CoA binding protein)
- PEX10 (peroxisomal biogenesis factor 10)
- CCL24 (C-C motif chemokine ligand 24)
- MTHFD2 (methylenetetrahydrofolate dehydrogenase (NADP+ dependent) 2, methenyltetrahydrofolate cyclohydrolase)
- ABCC4 (ATP binding cassette subfamily C member 4 (PEL blood group))
- PPIB (peptidylprolyl isomerase B)

Down-regulated or lower (146):
- ACTRT3 (actin related protein T3)
- ADAM29 (ADAM metallopeptidase domain 29)
- ADGRG6 (adhesion G protein-coupled receptor G6)
- AGO4 (argonaute RISC component 4)
- AIF1 (allograft inflammatory factor 1)
- AKT1 (AKT serine/threonine kinase 1)
- AMOTL1 (angiomotin like 1)
- AMOTL2 (angiomotin like 2)
- ANGPTL3 (angiopoietin like 3)
- ANKRD52 (ankyrin repeat domain 52)
- ARHGAP10 (Rho GTPase activating protein 10)
- ARHGAP32 (Rho GTPase activating protein 32)
- ATOSA (atos homolog A)
- ATP10D (ATPase phospholipid transporting 10D (putative))
- ATP11C (ATPase phospholipid transporting 11C (ATP11C blood group))
- ATP2B1 (ATPase plasma membrane Ca2+ transporting 1)
- ATXN7L3 (ataxin 7 like 3)
- AUTS2 (activator of transcription and developmental regulator AUTS2)
- BMF (Bcl2 modifying factor)
- BRD2 (bromodomain containing 2)
- CAMK2N1 (calcium/calmodulin dependent protein kinase II inhibitor 1)
- CDC20 (cell division cycle 20)
- CDCA2 (cell division cycle associated 2)
- CDCA3 (cell division cycle associated 3)
- CENPF (centromere protein F)
- CHD3 (chromodomain helicase DNA binding protein 3)
- CHD6 (chromodomain helicase DNA binding protein 6)
- CLASP1 (cytoplasmic linker associated protein 1)
- CNOT12 (CCR4-NOT transcription complex subunit 12)
- COL4A1 (collagen type IV alpha 1 chain)
- COL5A2 (collagen type V alpha 2 chain)
- COLEC10 (collectin subfamily member 10)
- CRISPLD2 (cysteine rich secretory protein LCCL domain containing 2)
- CSMD1 (CUB and Sushi multiple domains 1)
- DAPK1 (death associated protein kinase 1)
- DCX (doublecortin)
- DDC (dopa decarboxylase)
- DENND1B (DENN domain containing 1B)
- DHX30 (DExH-box helicase 30)
- DPEP2 (dipeptidase 2)
- DTNA (dystrobrevin alpha)
- DYDC2 (DPY30 domain containing 2)
- DYRK1A (dual specificity tyrosine phosphorylation regulated kinase 1A)
- EGLN1 (egl-9 family hypoxia inducible factor 1)
- FIZ1 (FLT3 interacting zinc finger 1)
- FOXK1 (forkhead box K1)
- FRMPD1 (FERM and PDZ domain containing 1)
- FUBP1 (far upstream element binding protein 1)
- FZD1 (frizzled class receptor 1)
- GALNT12 (polypeptide N-acetylgalactosaminyltransferase 12)
- GTSE1 (G2 and S-phase expressed 1)
- HDAC5 (histone deacetylase 5)
- HEXIM1 (HEXIM P-TEFb complex subunit 1)
- HNRNPA1L2 (heterogeneous nuclear ribonucleoprotein A1 like 2)
- HOXC13 (homeobox C13)
- INCENP (inner centromere protein)
- IRGQ (immunity related GTPase Q)
- IYD (iodotyrosine deiodinase)
- KANSL1 (KAT8 regulatory NSL complex subunit 1)
- KAT6B (lysine acetyltransferase 6B)
- KCNU1 (potassium calcium-activated channel subfamily U member 1)
- KDM5A (lysine demethylase 5A)
- KDM6A (lysine demethylase 6A)
- KIF2C (kinesin family member 2C)
- KMT2E (lysine methyltransferase 2E (inactive))
- LGALS8 (galectin 8)
- LRRC31 (leucine rich repeat containing 31)
- LRRN1 (leucine rich repeat neuronal 1)
- LSAMP (limbic system associated membrane protein)
- MAN1A1 (mannosidase alpha class 1A member 1)
- MARK2 (microtubule affinity regulating kinase 2)
- MEF2D (myocyte enhancer factor 2D)
- MYLK (myosin light chain kinase)
- MYO6 (myosin VI)
- NAPEPLD (N-acyl phosphatidylethanolamine phospholipase D)
- NATD1 (N-acetyltransferase domain containing 1)
- NFYA (nuclear transcription factor Y subunit alpha)
- NUMA1 (nuclear mitotic apparatus protein 1)
- NWD1 (NACHT and WD repeat domain containing 1)
- NYNRIN (NYN domain and retroviral integrase containing)
- OPRK1 (opioid receptor kappa 1)
- PALM2AKAP2 (PALM2 and AKAP2 fusion)
- PCDH11Y (protocadherin 11 Y-linked)
- PHF12 (PHD finger protein 12)
- PKP4 (plakophilin 4)
- PLA2G2A (phospholipase A2 group IIA)
- PLCB4 (phospholipase C beta 4)
- PLEKHA6 (pleckstrin homology domain containing A6)
- PLK1 (polo like kinase 1)
- PPP1R10 (protein phosphatase 1 regulatory subunit 10)
- PPP1R9B (protein phosphatase 1 regulatory subunit 9B)
- PRKCSH (PRKCSH beta subunit of glucosidase II)
- PRPF38B (pre-mRNA processing factor 38B)
- PRR11 (proline rich 11)
- PTTG1 (PTTG1 regulator of sister chromatid separation, securin)
- RAB35 (RAB35, member RAS oncogene family)
- RB1CC1 (RB1 inducible coiled-coil 1)
- RDH10 (retinol dehydrogenase 10)
- RELCH (RAB11 binding and LisH domain, coiled-coil and HEAT repeat containing)
- RFX3 (regulatory factor X3)
- RIN2 (Ras and Rab interactor 2)
- RNFT2 (ring finger protein, transmembrane 2)
- SELENBP1 (selenium binding protein 1)
- SEMA6A (semaphorin 6A)
- SERINC2 (serine incorporator 2)
- SF1 (splicing factor 1)
- SLC22A10 (solute carrier family 22 member 10 (gene/pseudogene))
- SLITRK3 (SLIT and NTRK like family member 3)
- SMARCC2 (SWI/SNF related BAF chromatin remodeling complex subunit C2)
- SNRK (SNF related kinase)
- SORL1 (sortilin related receptor 1)
- SOX4 (SRY-box transcription factor 4)
- SPAG5 (sperm associated antigen 5)
- SPTLC3 (serine palmitoyltransferase long chain base subunit 3)
- SSBP2 (single stranded DNA binding protein 2)
- STON1 (stonin 1)
- TACC3 (transforming acidic coiled-coil containing protein 3)
- TBX3 (T-box transcription factor 3)
- TFAP2C (transcription factor AP-2 gamma)
- TICRR (TOPBP1 interacting checkpoint and replication regulator)
- TLE1 (TLE family member 1, transcriptional corepressor)
- TLL1 (tolloid like 1)
- TOP2A (DNA topoisomerase II alpha)
- TP53INP2 (tumor protein p53 inducible nuclear protein 2)
- TRAF3IP2 (TRAF3 interacting protein 2)
- TRIM33 (tripartite motif containing 33)
- TRIM38 (tripartite motif containing 38)
- TXNIP (thioredoxin interacting protein)
- USP40 (ubiquitin specific peptidase 40)
- VAV3 (vav guanine nucleotide exchange factor 3)
- VPS39 (VPS39 subunit of HOPS complex)
- VWA2 (von Willebrand factor A domain containing 2)
- WASF1 (WASP family member 1)
- ZBTB34 (zinc finger and BTB domain containing 34)
- ZBTB7B (zinc finger and BTB domain containing 7B)
- ZC3H4 (zinc finger CCCH-type containing 4)
- ZFP36L1 (ZFP36 like 1 zinc finger CCCH-type)
- ZFTA (zinc finger translocation associated)
- ZKSCAN2 (zinc finger with KRAB and SCAN domains 2)
- ZNF462 (zinc finger protein 462)
- ZNF490 (zinc finger protein 490)
- ZNF66 (zinc finger protein 66)
- ZNF736 (zinc finger protein 736)
- ZNF746 (zinc finger protein 746)
- ZNF827 (zinc finger protein 827)
- ZSWIM6 (zinc finger SWIM-type containing 6)
